# LJP008 PC3 24H-decitabine-0.12

Organism: Homo sapiens
Source: Enrichr library LINCS L1000 Chem Pert
Set type: genes differentially expressed after treatment with a drug or compound
Resource: https://clue.io/

Up-regulated or higher (61):
BMP2, STAM, ACKR3, AKR1C3, CTH, HLA-DQA1, PLBD1, HK2, GPX3, ABHD4, AKR1C1, MARCKSL1, RNF128, KCNK1, INTS3, NMU, PLS3, PRAME, TMPO, ADAMTS5, CELF2, IDI1, ZIC1, COL4A5, CSRP2,
PFKFB3, MAGEA3, PNMA2, TIMP3, ST3GAL5, LMO3, CXCL14, PEG10, CD24, GREM1, SERPINA1, DHRS2, GRN, MAGEA6, CXCL10, USP6NL, CXCL9, RPP38, QPRT, FERMT2, SCG5, SDC2, GTPBP4, IFRD1, SOCS2,
TGIF1, PPP1R3C, LGALS3BP, BEX1, IGL, TPBG, PON3, CASP3, IFI6, PCSK1N, AKR1C2

Down-regulated or lower (37):
GOLM1, PBX1, VPS28, GNA11, HSPA1A, SERPINB4, CAST, PTGDS, MRPS16, CEP57, TNC, EFNB2, PLAC8, TFAP2A, LHFPL6, CASP7, RAB38, SEMA3C, EEF1D, ENDOD1, S100A10, NR2F2, NPY1R, SERPINE2, KIF5C,
COMP, GOLGA8B, CLEC11A, AHNAK, FHOD3, TM9SF3, PRPF4, DCN, NPAS2, IGFBP7, PAPSS2, PDGFRA
